# betahistine-2472

Organism: Homo sapiens
Source: Harmonizome dataset CMAP Signatures of Differentially Expressed Genes for Small Molecules
Set type: small molecule perturbation
Association: gene-small molecule associations by differential expression of gene following small molecule perturbation
Measurement: gene expression by microarray

Increased expression (99):
- ABLIM1 (actin binding LIM protein 1)
- ACVR1B (activin A receptor type 1B)
- ADARB1 (adenosine deaminase RNA specific B1)
- ADGRB1 (adhesion G protein-coupled receptor B1)
- AKAP13 (A-kinase anchoring protein 13)
- AKAP8L (A-kinase anchoring protein 8 like)
- ALDH4A1 (aldehyde dehydrogenase 4 family member A1)
- ALDH7A1 (aldehyde dehydrogenase 7 family member A1)
- ANGPTL2 (angiopoietin like 2)
- APOE (apolipoprotein E)
- ARHGAP26 (Rho GTPase activating protein 26)
- ATF7 (activating transcription factor 7)
- BEGAIN (brain enriched guanylate kinase associated)
- CDC42 (cell division cycle 42)
- CEMIP2 (cell migration inducing hyaluronidase 2)
- CFAP410 (cilia and flagella associated protein 410)
- CHI3L2 (chitinase 3 like 2)
- CLEC4E (C-type lectin domain family 4 member E)
- CLMN (calmin)
- CMAHP (cytidine monophospho-N-acetylneuraminic acid hydroxylase, pseudogene)
- CNIH3 (cornichon family AMPA receptor auxiliary protein 3)
- COLQ (collagen like tail subunit of asymmetric acetylcholinesterase)
- CPLX2 (complexin 2)
- CRYBG2 (crystallin beta-gamma domain containing 2)
- CTDSPL (CTD small phosphatase like)
- CUL2 (cullin 2)
- CUL7 (cullin 7)
- DACH1 (dachshund family transcription factor 1)
- DCLK2 (doublecortin like kinase 2)
- DGKE (diacylglycerol kinase epsilon)
- DHRS12 (dehydrogenase/reductase 12)
- DUSP4 (dual specificity phosphatase 4)
- EFNA4 (ephrin A4)
- EFR3B (EFR3 homolog B)
- FAM162A (family with sequence similarity 162 member A)
- FBXO4 (F-box protein 4)
- FLOT1 (flotillin 1)
- FRZB (frizzled related protein)
- GABBR2 (gamma-aminobutyric acid type B receptor subunit 2)
- GAN (gigaxonin)
- GLYR1 (glyoxylate reductase 1 homolog)
- GNG11 (G protein subunit gamma 11)
- GPR35 (G protein-coupled receptor 35)
- HECW1 (HECT, C2 and WW domain containing E3 ubiquitin protein ligase 1)
- HOXC11 (homeobox C11)
- IGLJ3 (immunoglobulin lambda joining 3)
- IL6ST (interleukin 6 cytokine family signal transducer)
- IMPG2 (interphotoreceptor matrix proteoglycan 2)
- JAK3 (Janus kinase 3)
- KCNA5 (potassium voltage-gated channel subfamily A member 5)
- KCNJ5 (potassium inwardly rectifying channel subfamily J member 5)
- KCNQ3 (potassium voltage-gated channel subfamily Q member 3)
- LILRA2 (leukocyte immunoglobulin like receptor A2)
- LOC647070
- MAP7 (microtubule associated protein 7)
- MAX (MYC associated transcriptional regulator X)
- MBNL2 (muscleblind like splicing regulator 2)
- MIOS (meiosis regulator for oocyte development)
- MYT1 (myelin transcription factor 1)
- NCKIPSD (NCK interacting protein with SH3 domain)
- NFKB2 (nuclear factor kappa B subunit 2)
- NFKBIB (NFKB inhibitor beta)
- NR4A2 (nuclear receptor subfamily 4 group A member 2)
- NR4A3 (nuclear receptor subfamily 4 group A member 3)
- PCDHGA10 (protocadherin gamma subfamily A, 10)
- PDGFA (platelet derived growth factor subunit A)
- PDLIM4 (PDZ and LIM domain 4)
- PDLIM5 (PDZ and LIM domain 5)
- PDLIM7 (PDZ and LIM domain 7)
- PHLDB1 (pleckstrin homology like domain family B member 1)
- PLA2G6 (phospholipase A2 group VI)
- PLK3 (polo like kinase 3)
- PLSCR3 (phospholipid scramblase 3)
- RAB11B (RAB11B, member RAS oncogene family)
- RB1 (RB transcriptional corepressor 1)
- RPS6KB1 (ribosomal protein S6 kinase B1)
- RUFY3 (RUN and FYVE domain containing 3)
- SCN10A (sodium voltage-gated channel alpha subunit 10)
- SIPA1L1 (signal induced proliferation associated 1 like 1)
- SIPA1L3 (signal induced proliferation associated 1 like 3)
- SLC10A1 (solute carrier family 10 member 1)
- SLC68A1 (solute carrier family 68 member 1)
- SMAD5 (SMAD family member 5)
- SNAPC5 (small nuclear RNA activating complex polypeptide 5)
- SNED1 (sushi, nidogen and EGF like domains 1)
- SNW1 (SNW domain containing 1)
- SPDEF (SAM pointed domain containing ETS transcription factor)
- SPPL2B (signal peptide peptidase like 2B)
- SSTR5 (somatostatin receptor 5)
- STS (steroid sulfatase)
- TAS2R1 (taste 2 receptor member 1)
- THBS1 (thrombospondin 1)
- THBS2 (thrombospondin 2)
- TRIO (trio Rho guanine nucleotide exchange factor)
- TTC38 (tetratricopeptide repeat domain 38)
- ULBP2 (UL16 binding protein 2)
- ZFP64 (ZFP64 zinc finger protein)
- ZFYVE9 (zinc finger FYVE-type containing 9)
- ZNF702P (zinc finger protein 702, pseudogene)

Decreased expression (99):
ZCWPW1, NXPE3, POMT1, REC8, PDE6H, RAB17, BTBD8, HRH2, DNAJB2, ADGRE1, NSUN6, BCL2L11, DUSP8, ERN2, LIN7B, CPTP, THEM6, MAGEF1, ZBTB22, PIR, PLCD1, ACO1, SLC20A2, ST8SIA5, EML4,
IL3RA, FLT4, DSPP, LTC4S, QTRT1, ZNF345, LY6G6C, FAAP100, BPHL, CDC37L1, GALK1, SLC7A2, TIGD6, EPS8, SIRT6, LRRK1, DPEP2, PGM3, POLL, ADGRL3, XYLT2, PLCB3, EEF2KMT, ZNF76, DOK3,
CENPT, ALDH2, TBC1D19, GNB1L, SCUBE3, ALKBH4, ASPSCR1, FGGY, SMPD2, AGO4, POTEKP, PPFIA4, UPK3A, ABHD17B, GABRA2, SPINT1, HPSE, IRS1, INO80D, FBXO31, FBRS, MRAS, PITX2, ALS2CL, TRANK1,
MC1R, GTF3C5, PIPOX, ERCC6, APOBEC2, MAGOHB, RAB8B, CLCN2, XAB2, FBXW4P1, MINDY3, RNF126P1, CBX4, FBXL6, TBCCD1, NACA2, SKIC2, DRC9, TMEM209, CYP17A1, CHRNA5, SIL1, GRIP2, MGAT4A
